# CRCGN010_HEPG2_24H:G04

Organism: Homo sapiens
Source: Harmonizome dataset Carcinogenome Chemical Perturbation Carcinogenicity Signatures
Set type: small molecule perturbation
Association: gene-small molecule perturbation associations by differential expression of gene following small molecule perturbation
Measurement: gene expression by L1000 assay

4,4'-ddt 5.03 um perturbation at 24 h in HEPG2 (Carcinogenome)

Increased expression (55):
MAP7 ATP11B NANOS3 P4HTM EPHB2 C2CD2 CCDC92 MNAT1 CXCL2 GPER1 EPN2 RELB VGLL4 NOL3 CARMIL1 MICALL1 NOTCH1 GATA3 CSK HLA-DRA CCNF PLSCR3 DYNLT3 COL9A3 CCL2
RRS1 NFATC4 CYCS PHKA1 SSBP2 NOSIP ADIRF EPHB3 GPATCH8 ID1 FOXC2 CEBPD CIAO3 CEP57 PYCR1 CD70 FCN3 CD40 THBD ITGA10 HSPA8 PLD3 A4GALT LMO7 RHOBTB2
PPP1R13L MPZL2 SERPINA6 ACAN FRY

Decreased expression (40):
CCNB2, IARS2, FBXL12, SLC35F2, TIMM9, MRPS16, TRIB3, MRPS2, LDHD, OXA1L, ADI1, CHMP4B, UBE3C, NRIP1, TRAPPC3, PKIG, RFC2, HMG20B, SPAG4, LYSET, MAPK13, MRPS15, FBXO7, NR2F6, TMEM187,
COQ4, SSNA1, IDH1, PCNA, FASTKD5, ASB6, ITGB1BP1, CDC25B, CNN1, SRPX, E2F6, IGBP1, CLTB, NRDC, DDTL
